# Changes In DNA Methylation In Frontal Lobe Region Of HD Vs Control GSE72778

Organism: Homo sapiens
Source: Enrichr library HDSigDB Human 2021
Set type: gene signatures collected for Huntington's disease research
Resource: https://www.hdinhd.org/

Genes (185):
ADAT2, ADGRL2, ADGRL3, ANAPC7, ANKRD17, ANKRD24, APEX1, ARHGAP11A, ARPP19, ASAP1, ATAD2, ATF7IP, ATPAF1, BAG6, BAZ2B, BCKDHB, BLZF1, BRMS1, CBX5, CCDC15, CCDC163, CCDC181, CDCA2, CDKN2D, CEP57,
CFAP251, CLNS1A, CLP1, CNOT7, COMMD4, CWC22, CYP46A1, DDO, DNAJC17, DOC2A, DPH2, DYNC1I2, EAF2, EEF2KMT, EFCAB11, EFHC2, ELP2, FABP3, FAM76B, FAM86B1, FAM86B2, FANCF, FARP1, FBXO30, FHOD1,
FMC1, FMC1-LUC7L2, FOXO1, GIGYF2, GINS1, GNG7, GREB1, GTF2A1, H2AC4, H2AC8, H3C13, H3C14, H3C15, HES1, HNRNPA1, HNRNPA1L2, HNRNPA1L3, HNRNPM, HRAS, HSPA8, HTT, HYI, IFT172, ILF2, ING4,
IQCB1, ISLR2, JAKMIP3, JMJD8, KANSL2, KCNK10, KCTD9, KDM6A, KIRREL3, MED17, MFAP1, MMACHC, MPPED1, MTERF2, NCOR2, NKAIN4, NME7, NMNAT2, NMNAT3, NOP53, NPY1R, NSUN5, NSUN5P2, NUBP1, OCA2,
ODAD4, OSGEP, PAK1IP1, PATJ, PDE4C, PEF1, PEG10, PER3, PEX3, PHRF1, PI4KA, PLBD2, PLEKHA1, POP1, PRDM7, PRDM9, PROX1, PSMA3, PTGR2, PTH1R, PTPRN2, PYM1, RABGGTB, RANBP2, RAPGEF6,
RASGRP2, RBM24, RFX5, RIDA, RIN1, RO60, RPL14, RPL24, RPS3A, RPS6KB2, RPTOR, RSPH10B, RSPH10B2, RSPO4, SC5D, SCNN1B, SERBP1, SGCE, SLC1A5, SLC25A23, SLC25A44, SLC39A6, SLC6A18, SLC9A5, SMIM20,
SNAP29, SND1, SNRNP40, SNW1, SPATC1, SPATC1L, SYCE3, TCF4, TDP1, TDRKH, TENT5A, TEX9, TFR2, TMC8, TMEM209, TMTC4, TTC39C, TTC9, UCHL5, UQCC2, UVSSA, VAC14, VAV2, VGLL4, VPS37A,
XK, YAP1, YBX2, ZCCHC7, ZFYVE28, ZNF354A, ZNF512, ZNF646, ZNF668, ZNF878

Study: GSE72778
